Organism: Homo sapiens
Source: CM4AI KOLF21J CRISPRi Gene Perturbation Atlas, Harmonizome

Up-regulated genes (223):
A1CF ABCA10 ACOD1 ADCY4 ADGRG7 ALDH8A1 AMPD1 ANKS1B AOC1 APOBEC3G APOL1 ARF3 ATG4A ATP6V0D2 AXDND1 BANF2 BCAS1 BGLAP BIRC3 BLNK BTC BTG4 C1QL3 C2orf78 CACNA1S
CALR3 CAPSL CARNS1 CASP4 CCN5 CCR7 CD79A CDKN2D CETP CFB CHRM4 CLCA1 CLNK CNTN4 COL7A1 CPA3 CPB1 CSTA CT55 CYP2A6 CYP3A4 CYS1 DMRTB1 DNAAF10 DNASE2B
DRC7 DUT EBF2 EGR2 ERICH6B ETV3L EZHIP FAXC FBXL5 FGD4 FGFBP2 FMO2 FNDC8 FOXA1 FPR2 GDF6 GFI1 GNG8 GOLGA6L4 GPR75 H1-0 H2BW1 HBA2 HDAC8 HEATR3
HES2 HGFAC HOMER2 HPX HSPB8 HTR3C ICAM5 IGIP IHH IZUMO4 KCNA7 KCNH3 KCNK9 KCNRG KIAA1328 KLK11 KRT80 KRTAP5-10 L3HYPDH LAMB3 LGALS7B LHX2 LITAFD LMOD2 LOC107986837
LOC124903233 LRRC61 LRRC69 LRTM2 LTK LYPD5 MAS1 MEIG1 MKRN3 MMP13 MMP20 MRC2 MS4A18 MYBPHL MYH8 NACAD NAT2 NEK1 NEURL1B NIPAL2 NKX2-4 NKX6-2 NLRP5 NNAT NNMT
NPAP1 NPAT NR4A3 NSD2 NYX OC90 OOSP1 OR14A2 OR52N5 OTUD3 P2RX2 PAK5 PBOV1 PDCD1 PEX14 PGAM4 PIERCE2 PLA1A PNMA5 PNMA6F PODN PPAN PPP1R3E PRDM9 PRELID2
PRR15L PRR5L PRRT1B PRTN3 PTGIR RGPD3 RHOXF2 RNF227 RPA4 RUMY4 RUSC2 SAXO6 SCGB2B2 SCPPPQ1 SCRT2 SELE SELPLG SH3GL1 SHLD1 SLC13A1 SLC17A8 SLC25A52 SLC32A1 SLC35F6 SLC39A2
SLC60A1 SLC7A9 SLX1A SMLR1 SPHK1 SPINK13 SPOCK2 SRGAP2C SRGN ST6GALNAC6 SYNGR4 TAS2R5 TBCEL TEX19 TGM3 TGM6 THTPA TMEM127 TMEM233 TMEM235 TMEM255A TMEM276-ZFTRAF1 TMEM89 TMPRSS4 TNFRSF6B
TNFSF14 TRMT1L TSPYL2 TYROBP UFSP2 UMODL1 UNC93A UPB1 URAD USP17L2 VWC2L WNT9B XAF1 ZAR1L ZCCHC12 ZDHHC23 ZFP41 ZMYND10 ZNF672 ZNF726 ZNF843 ZPBP ZSWIM3

Silenced gene: HOXC5
